Rucaparib (phosphate)_A498
Homo sapiens, Harmonizome dataset Tahoe Therapeutics Tahoe 100M Perturbation Atlas

Rucaparib (phosphate) perturbation in A498 cell line (Tahoe Therapeutics)

Set type: drug perturbation
Association: gene-drug perturbation associations by differential expression of gene following drug perturbation
Measurement: gene expression by RNA-seq

Increased expression (100):
IGFBP3 SERPINE1 SPARC FTH1 CCL2 RPS6 CSF1 PABPC1 B2M FRMD4A NDRG1 RPS8 HSPB1 ZFP36L1 CXCL8 GAPDH RPL35A PFN1 HSP90B1 DDIT4 P4HB YWHAQ HIPK2 TRIO MT2A
EIF4G2 VCAM1 VEGFA EPS8 RTN4 RAB1A UBA6 BIRC3 MAP1B POTEF ICAM1 TPM3 ANKRD33B NUCKS1 UGCG ATP13A3 PTBP3 RPL28 MSN DSTN DENND2B SPAG9 HLA-B TNFAIP3 CXCL2
CD44 PTPRJ MGST1 SPTBN1 FMNL2 GPC6 RPS2 HSP90AA1 G0S2 CALR SCD RIPK2 RPL37A RPS19 HDGF MDM2 ANXA1 P3H2 GLS2 VIM PDIA3 ANXA2 CTSD ACTG1 MTDH
ABTB2 FLNA ADM KMT2E HLA-A RNASE1 RALA ADAR KPNB1 AKR1B1 RPS13 ANXA5 SF3B1 SPATS2L USP3 TFPI2 RPL12 CELF1 TRAM1 NAP1L4 CALD1 EEF2 RPL8 PAX8 YWHAG

Decreased expression (100):
ASPH, EXT1, HSPA5, GLIS3, TXNRD1, VCL, SMAD3, TFPI, PLOD2, SLC7A11, KYNU, ETV6, PDLIM5, TMSB10, ARL6IP1, NFE2L2, DOCK5, PALLD, UBC, CREB5, TGFA, NF1, OSMR, ZSWIM6, FNDC3B,
GCC2, LOXL2, EPAS1, TGFB2, RRBP1, ZFC3H1, FAM20C, CADPS2, STK17A, EHBP1, RIC8B, NRP2, ZBTB20, FAM107B, SETX, GOLGA3, NRIP1, KANK1, VPS13B, TUT7, SLC4A4, CALM2, GPAT3, TUSC3, PDE4D,
CEP350, BICD1, GOLGB1, SH3RF1, AKAP9, AOPEP, LHFPL2, HDLBP, SMYD3, NPC1, COG5, FBXL17, BLTP2, FAT1, FHL2, CDK13, PALM2AKAP2, GBE1, DDX17, ARFGEF2, SENP5, ANKRD17, GLG1, INTS6, NEDD4,
NUP214, SHB, SPIDR, PARP14, MYSM1, CDR2, MSR1, SCLT1, HNRNPH1, R3HDM1, KDM3A, PHLDB2, TNS3, JUN, SLC35F3, PCBP3, VMP1, TLE4, IQCJ-SCHIP1, COL4A2, EXOC6B, CA12, HMGB2, ABL1, ETS1
